LJP005 HCC515 24H-XMD16-144-10
Homo sapiens, Enrichr library LINCS L1000 Chem Pert

Set type: genes differentially expressed after treatment with a drug or compound
Resource: https://clue.io/

Up-regulated or higher (163):
ABCB6, ABHD4, ACSL3, ADM, AKAP13, AKR1B10, AKR1C1, AKR1C2, ALDOC, AOPEP, APBB2, APOD, ARG2, ARHGEF9, ASMTL, ASS1, ATP2A3, ATP2B1, ATP6V1C1, ATP6V1D, BAG3, BASP1, BCL6, BID, BLNK,
BTG1, C14orf132, CBR3, CCDC92, CCNG2, CD24, CD9, CDC25B, CES1, CHI3L1, CLIC4, CLU, COL2A1, CTSA, CTSB, CTSL, CYB5R1, CYP4B1, CYRIA, DSTN, EMC3, ENPP1, EPHX1, F13A1, FADS3,
FAM117A, FDFT1, FOXO3, FTH1, FUCA1, G6PD, GABARAPL2, GADD45A, GDI1, GLUL, GM2A, GNS, GPNMB, GPX3, GRN, GSN, GSTM3, H1-2, H2AC11, H2AC14, H2AC25, H2AC6, H2AC8, H2BC12, H2BC12L,
H2BC21, H2BC4, H2BC5, H2BC6, H2BC7, H2BC8, H2BC9, H3C10, H4C8, HECA, HLA-DQA1, HMGCS1, HMOX1, HSPA6, IDS, IGF2R, INSIG1, KDM3A, KLHL24, LAMP1, LAMP2, LCN2, LGMN, MAN1A1, MAOA,
MAP1LC3B, MARCHF6, MCOLN1, MMP3, MSMO1, MTSS1, NEBL, NEU1, NOTCH1, NPL, OGA, PBXIP1, PECAM1, PELI1, PGD, PIK3IP1, PIK3R3, PLCG2, PLD3, PLPP3, POR, PSAP, RRAGC, RRAGD, RYBP,
S100A8, S100A9, SAT1, SC5D, SCD, SCPEP1, SELENOP, SERPINA1, SERPINA3, SERPINI1, SH3BGRL, SLC16A6, SLC25A4, SLC31A2, SLC6A8, SPINK2, STX7, STXBP1, TIPARP, TKT, TM7SF2, TMBIM6, TPP1, TPST2, TRPS1,
TSC22D1, TTC39A, TUBB2A, UCHL1, UCP2, UGDH, VAMP1, VDAC1, WASHC4, WIPI1, YPEL5, ZFAND5, ZSWIM8

Down-regulated or lower (154):
DPYD TIMM13 MTHFD1 HS3ST1 IFI44L SORL1 LY6E LDHB TM4SF1 S100A2 MXRA5 SPRY2 DDX21 DKC1 PLAC8 LOC100505650 SUV39H1 LIF IGFBP4 C7 DCTPP1 JADE2 STRA13 ADAMTS1 LPAR1
TMPO COL5A1 TMEM109 MRPL12 CDCA4 ANXA10 MCM2 ZWINT HOXA5 NUP107 TOP2A IFI16 MGST2 TMEM97 FHL2 SPON1 CCNA2 PPARG EMG1 TYMS MCM6 NHP2 TIPIN TFPI2 PFAS
LUM TSPAN8 MYC CDC25A ALDH1A3 CCL2 COL4A2 CXCL8 TRIP13 STK10 KDELR3 RNASEH2A LGR5 NPM1 CDKN2A TCERG1 KIF18B AURKA FOSL1 GBP1 ELF3 CXCL2 SMAGP CKS1B MCM5
MTA1 IFRD2 C3 MUC16 AGR2 SLC4A4 MCM10 BCHE TLCD3A HNRNPAB LTF COL3A1 LIG1 PSMB8 PFKP SPINK1 LMNB1 LOX INPP4B KRT7 NMI MECOM FABP5 DTL CDK1
ARHGDIB DUT TPM1 NME1 GINS2 SRSF7 CALR MCM3 PYCR1 HDGFL3 TNFAIP6 ABCE1 RRM2 HPRT1 ANP32E CFI IGFBP7 GINS1 UNG RFC4 PRIM1 CXCL14 CLTB CCND1 ITGA4
DLK1 TGM2 CDC6 UCK2 PA2G4 POLE2 IGL HOXB7 RAD51AP1 MRPL3 RFC2 SNRPD1 DPH2 MCM4 AK2 MAPK13 SLC44A4 IGFBP3 NR2F2 SNRPE PCLAF DHFR MELK FEN1 CASP1
PDSS1 NOP16 PAICS PCNA
